# LJP009 A549 24H-tanespimycin-10

Organism: Homo sapiens
Source: Enrichr library LINCS L1000 Chem Pert
Set type: genes differentially expressed after treatment with a drug or compound
Resource: https://clue.io/

Up-regulated or higher (48):
TIMP3, SFTPB, GPC3, HSPA8, RBKS, KRT19, P4HA2, RNASE1, EIF4B, QARS, GPX3, ST13, SLC2A10, PLEKHM1, AKR1C1, COPA, MAOA, HLA-E, HMOX1, TSPAN13, ERBB2, SFTPA2, POSTN, STS, GLUL,
ABAT, FZD7, OBSL1, TMEM45A, RGCC, AKR1C2, PMM2, NEDD4L, HPGD, EYA1, CES1, HSPD1, CADM1, HSPA1A, PDCD4, COBLL1, SFTPD, EPCAM, SFTPC, HSP90AB1, MYO6, RRBP1, COL2A1

Down-regulated or lower (42):
- AMIGO2 (adhesion molecule with Ig like domain 2)
- ATP6V0E2 (ATPase H+ transporting V0 subunit e2)
- BHLHE40 (basic helix-loop-helix family member e40)
- CCL2 (C-C motif chemokine ligand 2)
- CD59 (CD59 molecule (CD59 blood group))
- CHPT1 (choline phosphotransferase 1)
- CLU (clusterin)
- CRIP1 (cysteine rich protein 1)
- CXCL14 (C-X-C motif chemokine ligand 14)
- CXCL5 (C-X-C motif chemokine ligand 5)
- CYCS (cytochrome c, somatic)
- DHRS7 (dehydrogenase/reductase 7)
- DUSP6 (dual specificity phosphatase 6)
- ELK3 (ETS transcription factor ELK3)
- EPB41L2 (erythrocyte membrane protein band 4.1 like 2)
- ETV1 (ETS variant transcription factor 1)
- EZH2 (enhancer of zeste 2 polycomb repressive complex 2 subunit)
- FCN1 (ficolin 1)
- FOSL1 (FOS like 1, AP-1 transcription factor subunit)
- IER3 (immediate early response 3)
- KRT10 (keratin 10)
- LGR5 (leucine rich repeat containing G protein-coupled receptor 5)
- MCUB (mitochondrial calcium uniporter dominant negative subunit beta)
- MELK (maternal embryonic leucine zipper kinase)
- NFIB (nuclear factor I B)
- PFKFB3 (6-phosphofructo-2-kinase/fructose-2,6-biphosphatase 3)
- PHLDA1 (pleckstrin homology like domain family A member 1)
- PI3 (peptidase inhibitor 3)
- PLAU (plasminogen activator, urokinase)
- PTPN12 (protein tyrosine phosphatase non-receptor type 12)
- PXMP2 (peroxisomal membrane protein 2)
- RPA3 (replication protein A3)
- S100A2 (S100 calcium binding protein A2)
- SELL (selectin L)
- SERPINB9 (serpin family B member 9)
- SLC1A4 (solute carrier family 1 member 4)
- SLC20A1 (solute carrier family 20 member 1)
- SOX9 (SRY-box transcription factor 9)
- SQSTM1 (sequestosome 1)
- ST3GAL5 (ST3 beta-galactoside alpha-2,3-sialyltransferase 5)
- TM4SF1 (transmembrane 4 L six family member 1)
- UPP1 (uridine phosphorylase 1)
